CSNK1G3 knockdown 96h PC3
Homo sapiens, Enrichr library L1000 Kinase and GPCR Perturbations

Set type: genes differentially expressed after knockdown, knockout, mutation or overexpression of the named gene
Resource: https://clue.io/

Up-regulated or higher (300):
PNP, NEK11, CYP2A6, HOXD9, ABCA7, DCAF4, GOLGA8G, WDR5B, ZFHX2, MAP3K13, OR2C1, RPRM, KLF3, IBA57, MLLT10, SLC1A6, NECTIN1, ARHGAP22, TRAPPC6A, SLC48A1, LOC254896, BZW2, HCG4, CSTPP1, DNAJA4,
DCLK1, CCDC33, PPP4R4, WIPF2, NEK1, TRIM15, POLR2A, MIR622, NARS1, BAG5, PDGFA, ZMYM5, CHN2, OR11A1, ZNF224, GPR162, MRPL41, UNC5B, TIMM44, GCK, NIPSNAP3B, FRAT1, PLAAT2, ZBBX, ZCCHC14,
ALAS1, TTC38, NTSR1, GIP, MLLT1, PHF3, FAM174B, HEATR6, RAB11FIP3, PNRC1, TAS2R13, MAST4, LPIN1, ADRA1A, GORASP2, PLSCR2, UBAP1, THAP9, AAK1, SLC6A20, ACE2, LAMA1, PLA2G1B, F2RL3, NR2E3,
SFI1, IL12A, NXF2, FAAP24, LOC399904, GDF9, SCAND2P, NPVF, CDX1, FGF21, ZNF155, FOLH1, LINC00260, NCAPH2, TULP4, BPESC1, CCNB1IP1, SLC4A10, APOL5, ZXDB, LOC729164, UBTD1, LUZP4, SLC4A4, CBLB,
SLC2A4, SMIM14, PDCD1, ZNF345, TEX13A, KCNG2, MTRF1L, RASAL2, MAPK3, MECP2, ACOT11, TCF4, IGHA1, FOXJ2, CYP2W1, SERPINA7, DHPS, CFAP74, HCP5, KRT83, CCIN, WFDC8, SERPINA6, ZNF688, HOXD12,
GOLPH3L, COX7A2L, FIG4, C5AR2, UCN, AGPAT4, RNF2, OR10H2, WNT7A, YJU2, NPAS1, RTP4, LOC100288594, ELF3, PEX26, SNCA, FAM53B, GSTCD, FOXO3, CNKSR1, TACR1, PTPRA, CIITA, MGC12488, MICALL1,
ZNF440, APOC2, MXD4, UGDH, DLG2, TRPM3, FUT6, DNAH6, CERNA1, GRM3, PLA2G6, KCNJ13, AKAP6, LINC03124, ENTPD2, IDS, SMG7-AS1, ZZEF1, APC, ANKRD36, H2BC21, PACS1, SEC14L3, TFE3, CRYBG2,
PDX1, RGS5, PRR14, DIAPH2-AS1, ZNF778, HLA-DPA1, HDLBP, MAU2, ASCL2, FGF8, ZNF701, LPAR4, TMEM53, SETD1A, CCZ1, MORN1, PPARA, TUSC2, KRT19P2, CCT8L2, SNX29P2, FAM182B, WNT6, KCNQ4, BTRC,
SYCE1L, B9D1, LSM7, GPR37, PES1, C2orf42, GRIA3, MAP1LC3B, SPATA1, CYP2D6, PAH, PRDM9, MRPS18B, KAT6B, H4C7, ZNF750, USP6, PDE6A, RGS12, RALGDS, LRRC3, PYY, CRYBB1, DISC1, UCKL1,
DUX4L8, CYP4F8, XPNPEP3, HR, ACAN, GPR85, ARHGEF38, TAS2R14, MAGEB4, NPRL2, MNT, MAT1A, VEZF1, KLHL24, OPRD1, CCDC92, TBC1D22A, SLC25A42, MT3, GTPBP1, ERN2, VAMP8, ADGRV1, BRS3, TUT1,
TUBGCP4, DAPK2, TBC1D8B, C1orf21, CTAGE11P, APOL6, TJAP1, AP1G1, ADRB3, PKDREJ, CANT1, H1-0, HCG9, LINC01587, SNX13, CD53, FHIP2B, AGO3, CFAP45, CBLC, PNMA3, TMPRSS6, RAB35, FAM168A, TOB2,
LOC100134713, HOXD1, ARNT, FBXL12, FAM182A, CDKN2A, IL1RAPL1, SLC10A2, LRRC23, SQSTM1, DDR1-DT, CPNE6, IKBKG, RCAN2, SPAM1, TXNIP, AGBL2, EAF2, PAIP2B, MAK, KCMF1, LOC647070, FLJ42627, MAP2K7, RCVRN

Down-regulated or lower (300):
AACS, ABI2, ACTR2, ADAM20, ADCY10, AGK, AGTR1, AKTIP, ALG5, ANKLE2, ARHGEF17, ARMH3, ARRB1, ATOSB, ATP5F1B, ATP5MC3, AURKA, B4GALT6, BBS7, BIRC5, BMP8B, BMPR1A, BORCS8, BRCA1, BTN1A1,
BUB1, BUD31, C7, CABYR, CAD, CAMK4, CAPN11, CASKIN2, CAVIN2, CCL16, CCNA2, CCT2, CDC45, CDK6, CENPF, CEP170, CHMP6, CLASP1, COL15A1, COL5A1, COL8A1, COPB2, CREBL2, CRH, CTAGE1,
CTSC, CTSF, CYB561D2, CYB5B, CYLC1, CYP2C8, DDX19A, DDX24, DELEC1, DHX57, DIABLO, DMC1, DOCK3, DPYSL4, DSCC1, DUS2, DUX1, ECHDC3, ECHS1, EGR1, EML4, EOGT, EPB41L1, EPB41L2, EPM2A,
ERCC3, ETNK2, ETV5, EVA1B, EXO1, EYA3, EZH2, FADD, FAM168B, FAM20B, FANCI, FIRRM, FKTN, FLT4, FOXI1, FSHR, FSTL4, GABRG3, GAD2, GART, GINS2, GINS4, GNAQ, GNB5, GP5,
GPR50, GRIN2D, GRPR, GTSE1, H3C1, HCRTR1, HEMK2, HEXA, HJURP, HMGN5, HNRNPM, HPF1, HSPA8, ICOS, IGHG1, IGLV3-19, IL1RAPL2, ING2, INPP5D, INTS7, ITGAE, ITGB5, ITSN1, JPT2, KCNA4,
KCNE2, KEL, KIAA0586, KIF15, KIF2C, KIR2DS5, KIR3DX1, KMO, KREMEN2, LARP7, LINC00837, LMAN2L, LNPEP, LOC100287483, LOC51145, LRCH4, LSR, LTA4H, LYRM2, MAPK9, MBOAT7, MCF2L2, MCM3, MCM6, MED31,
MFF, MKI67, MLL4, MNAT1, MRM2, MRPL20, MRPS16, MRTO4, MSH2, MTERF4, MTFR1, MTOR, MYCN, MYO19, N4BP3, NAA80, NADK, NCAPG2, NCAPH, NCBP1, NME6, NMT1, NOL10, NOVA1, NOX3,
NPLOC4, NUDT6, NUP107, NUP155, NUP88, OCLM, ODAD2, OPRM1, OR12D2, OR5I1, P2RX4, PAQR5, PARN, PAXBP1, PAXIP1, PCBP1, PCSK7, PDE4D, PGCKA1, PGM1, PHLPP2, PHTF1, PIGB, PKD2L2, PLAA,
PLCB2, PMPCB, POM121L9P, PPIA, PRDM16, PRO2012, PRPF38B, PSMC5, PSPC1, PTPN14, PTPN21, PTPN9, PTPRJ, PYGO1, RAC3, RAD51B, RAN, RANBP1, RARB, RASA3, RBL1, RBM12, RBM42, RBMS2, RBMY2FP,
RECQL5, RFC2, RFC5, RFPL2, RNF39, RNGTT, RPA2, RPAIN, RPRD2, RPS2, RPS3, RRP15, RS1, RUSC1, RWDD2B, SARS2, SCLY, SCN5A, SCN7A, SCP2, SGPP1, SHBG, SIRPB1, SIRT3, SLC12A4,
SLC20A2, SLC25A31, SLC66A1, SLTM, SMAD6, SMC2, SORBS2, SP2, SPAG7, SPR, SRI, STXBP6, SUMO2, SYN3, SYNGR3, TADA2A, TECPR2, TECR, TFAP4, TG, THEM6, TIMELESS, TIMP1, TM9SF1, TMEM208,
TMEM238L, TMX2, TOP2A, TRAIP, TRAPPC3, TRIP11, TRMT44, TSR3, TXNDC9, TYW1, UEVLD, ULBP2, USP1, VASH2, WDCP, XPNPEP1, XYLT2, ZCCHC4, ZFYVE16, ZMYM6, ZNF157, ZNF174, ZNF324B, ZNF442, ZNF507
